GPR148 knockdown 96h HEPG2
Homo sapiens, Enrichr library L1000 Kinase and GPCR Perturbations

Set type: genes differentially expressed after knockdown, knockout, mutation or overexpression of the named gene
Resource: https://clue.io/

Up-regulated or higher (300):
IL10, SHTN1, LOC100507424, IGKC, LOC400084, SCAP, CYP2W1, STX16, AAMDC, XPNPEP3, NEUROG1, RIMS2, PKD2L2, MYO15A, NLRP2, CR1, INPP4A, OSBPL10, PHF20L1, GTF2E1, BRD7, PDE4D, PPRC1, MID1, AIFM1,
PLA2G5, GRINA, PVT1, RPL37, ARHGEF11, EMSY, DDT, FBXO4, ZNF528, TULP3, GRIK1, SLC11A1, ACOX1, RNF14, HUS1, CEP63, UBE2O, PPIP5K1, PDE4A, NR2F6, PDX1, PHC1, AFG2B, TBK1, HESX1,
KPNA6, MSI1, ZNF140, HERC1, VAMP2, LOC647070, GCAT, LSAMP, PRR14L, SLC38A10, APOE, COX7C, SMA4, GYG2, UBA5, TPPP, SHMT2, ETAA1, GDPD5, ZNF217, P2RX2, C1orf50, KHDRBS3, ACOT9, PDCL,
ZSCAN32, BAG5, FTH1, FLJ13224, FRAT1, UBXN2B, MAP3K3, EPB41L5, GPR88, APC, RAB3A, SSH3, MYOM2, URB1, NUDT2, FBXW11, CCIN, TASL, PPARA, ZNF79, TSHZ2, THSD7A, PRPS1L1, RALGAPA1, MAOB,
NLGN1, ZIC4, RBFA, AGER, MAZ, LOC390940, MRPS18C, NMRK1, GOLGA2P5, NOP16, FGF7, WDR44, KRT8, NOS2, PLAA, PLEKHO2, DESI1, DSPP, RAD52, CPT2, CARTPT, CNTFR, ANKRD7, WARS2, KCTD20,
BCOR, DDX5, CNN1, MRPS12, PPP3CA, NGB, YIPF5, PRKACG, ENTPD4, FADS1, UCKL1, ANKRA2, PWP2, DCAF8, LOC100130331, SAR1B, HERC2, CEP152, SAP130, HDGFL3, RACK1, GSTZ1, TGS1, SLC9A6, NXPH4,
TRIM26, NOL3, DRICH1, KANSL2, LOC100506571, H3-4, PMS2P2, XYLB, METTL22, SAMD14, ZNF764, SMAD2, PIAS2, SF3B2, RBM4, LILRB4, TNKS, RSL1D1, KLF17P1, IFNGR2, IDS, CEP164, PPP4R2, NFKB2, RAD51D,
ATP2B3, LSR, ATP1A2, OTUD4, SPATA1, SNCG, AGO4, USP32, CKM, CLEC4E, ASTN2, AAK1, BAZ1B, MTMR3, LIMS3, NCAN, BAZ2A, TUBGCP4, KCND3, PDS5A, DCAF4, PACS1, ZNF24, PEX12, TAOK2,
ZNF304, ACAD10, ONECUT1, XAB2, OR10H1, PRKRIP1, CRACDL, MAP4K4, METTL2B, NDUFAF5, TSC1, SLC30A9, RC3H2, MOXD1, ADNP, RAB2A, ABCC3, TTLL5, RAPGEF2, KLHL12, UBXN7, EIF3M, ABO, ACHE, USP36,
ANKFY1, CLDN5, THRAP3, MCAT, SMAD6, PMS2P5, MLF2, IK, ARNT, KCNMB4, NHERF2, MYH7, NDUFB7, CEP290, CRNKL1, CDHR5, WDCP, LYRM9, CEMP1, S100A5, SCN1B, PLXNA1, EFNA4, FH, MT3,
PRICKLE3, YTHDF1, RPL17, CACNA1G, C3orf18, ATP1B2, LZTS3, APOLD1, NEDD4L, WHRN, SHCBP1L, PFDN6, DDX49, AKAP4, SCARB2, ZSCAN2, UBE3A, KLHL28, FAM204A, NTAQ1, RREB1, ZNF280B, CPEB1, ADAR, GFOD3P,
PTPN11, IRGQ, SLC66A3, ZNF165, FKRP, SMUG1, CNOT4, REST, NEURL1, NINJ1, RBBP9, TRBV10-2, SAP30L, MSH3, DCLRE1C, AMFR, SIPA1L1, KCNIP1, HNRNPC, RDH11, CEACAM1, EPPK1, ODAD2, CTNNA1, XRCC4

Down-regulated or lower (300):
ABCA6, ABHD11, ABHD5, ACSM5, ACTN4, ADAM20, ADPRM, ALLC, AP1B1, ARMC8, ASIC4, ASIP, ATPAF2, BMP8B, BTG4, BTN1A1, BTN2A3P, C13ORF41, CASP8, CATR1, CATSPERG, CCND3, CCR10, CCT5, CD207,
CEBPB, CELSR3, CHAF1B, CHCHD3, CIC, CLCN6, COL19A1, COPS6, COX10, CRBN, CRYBA1, CRYBG2, CRYGB, CSF2RB, CSF3R, CT55, CTAGE11P, CTNNA3, CYLC1, CYP4F11, DARS2, DDAH1, DHX15, DHX58, DLEU2,
DNAH2, DOCK5, DPF1, DR1, DRD3, EFHD2, EFR3B, ELAVL4, EPB41, EPHA1, EPHB3, EPO, ESPL1, EXOC6B, F2RL3, FAAP100, FABP2, FAM186A, FANCA, FANCC, FCN1, FFAR3, FMO4, FOXB1, FOXD3,
FOXE1, FRS3, FSHR, GAGE1, GALNT14, GCK, GCM1, GINS4, GJA5, GJA9, GLMN, GLP1R, GLP2R, GLRA1, GMEB1, GML, GPATCH8, GPR171, GPR50, GPR52, GRIN2D, GRIP1, GRK6, GRN, GSC2,
GSTA3, GSTM4, GTF2A2, GYPA, H2BC13, H2BC17, H4C1, H4C4, HCRT, HGFAC, HMGN2, HNRNPH3, HOXD9, HR44, HS3ST3B1, HTR7P1, HYDIN, IFIH1, IFNA17, IFNA4, IFNA7, IGF2R, IGSF3, IL26, IL36G,
IL36RN, ILKAP, IMPG2, INAVA, INS, IQCB1, IRF8, IRX4, ITGA10, ITSN2, IVL, JAK3, KAT8, KCNE1, KCNQ1DN, KRT19P2, KRT23, KRT32, KRT36, KRT85, KRTAP5-9, KYAT3, LINC02249, LINC03124, LLPH,
LMTK2, LOC100130741, LPA, LRIT1, LRP2, LRRC75B, LSM3, MAN1A2, MAPK8IP3, MAS1, MCPH1, MEAK7, MEPE, MMP27, MPL, MROH9, MS4A5, MTMR8, MUSK, MYCNOS, MYO19, MYO7B, N4BP2L1, NAA11, NAA80,
NAB1, NAGPA, NFIX, NFRKB, NIN, NMBR, NME1, NMT1, NOC4L, NOCT, NOVA1, NPHP1, NRL, NTRK3, NUDT7, NXN, OPRM1, OR12D2, OR1A1, OR1G1, OR2J3, OR2S2, OR5I1, OR7A10, OR7E36P,
PADI4, PAGR1, PAK2, PAQR5, PARP2, PAX3, PCDHB8, PDZD7, PFKFB4, PGP, PIP5K1B, PITPNM1, PIWIL1, PKMYT1, PLA2G2E, POU2F1, PPEF1, PPP1R12A, PPP4C, PPY, PPY2P, PRAMEF11, PSG2, PSG9, PSMA2,
PSMB1, PTPN22, PTPRJ, RAP1GAP2, RBMY2FP, RBP3, RCAN3, RGR, RNF185, SARDH, SCGB1D2, SCN10A, SDC1, SEL1L, SERPINB10, SLC11A2, SLC18A1, SLC18A2, SLC25A10, SLC25A42, SLC26A3, SLC39A1, SLC4A5, SLC6A20, SLC7A5,
SLURP1, SMAD9, SMARCD1, SNRPB2, SNTG2, SPHK1, SPINK5, SPINT3, SPON2, SPSB1, STAMBPL1, STK38, STUB1, SUN2, SYT13, TACR2, TBC1D22B, TBC1D2B, TBC1D5, TCHH, TEDAR, TGFBI, TLX3, TMEM39B, TMPRSS4,
TNK1, TPD52L1, TRAPPC8, TRAT1, TRAV8-3, TRHR, TROAP, TTC22, TUB, ULK4, USH1C, USH2A, USPL1, WDR59, XCR1, YY1, ZBED5, ZBP1, ZBTB7C, ZIM2, ZNF207, ZNF385D, ZNF391, ZNF574, ZNF750
